Organism: Mus musculus
Source: Enrichr library HDSigDB Mouse 2021
Set type: gene signatures collected for Huntington's disease research
Resource: https://www.hdinhd.org/

Genes (11):
Dlst Dpysl2 Hspa9 Idh3a Park7 Pdhx Prdx2 Prdx3 Sod1 Stoml2 Tubb2a

Gene list: Differentially Expressed Proteins In Cerebral Cortex Of R6/2 Vs WT Mice PMID30902619
Study: PMID:30902619
